BRD-K72307842_-666_A375_6.0_h_10.0_um
Homo sapiens, Harmonizome dataset LINCS L1000 CMAP Signatures of Differentially Expressed Genes for Small Molecules

Set type: small molecule perturbation
Association: gene-small molecule associations by differential expression of gene following small molecule perturbation
Measurement: gene expression by L1000 assay

Increased expression (72):
- 1060P11.3
- ACE2 (angiotensin converting enzyme 2)
- ADH1B (alcohol dehydrogenase 1B (class I), beta polypeptide)
- ADIRF (adipogenesis regulatory factor)
- ADM (adrenomedullin)
- AHNAK2 (AHNAK nucleoprotein 2)
- AMPD1 (adenosine monophosphate deaminase 1)
- AQP3 (aquaporin 3 (Gill blood group))
- BBX (BBX high mobility group box domain containing)
- CADM1 (cell adhesion molecule 1)
- CD9 (CD9 molecule)
- CDH6 (cadherin 6)
- CHGB (chromogranin B)
- COL4A5 (collagen type IV alpha 5 chain)
- CXCL5 (C-X-C motif chemokine ligand 5)
- EPAS1 (endothelial PAS domain protein 1)
- FABP4 (fatty acid binding protein 4)
- FABP7 (fatty acid binding protein 7)
- FOLR1 (folate receptor alpha)
- GCG (glucagon)
- GSTA1 (glutathione S-transferase alpha 1)
- H1-2 (H1.2 linker histone, cluster member)
- HOPX (HOP homeobox)
- HSD11B1 (hydroxysteroid 11-beta dehydrogenase 1)
- IFITM1 (interferon induced transmembrane protein 1)
- IGHD (immunoglobulin heavy constant delta)
- IGHM (immunoglobulin heavy constant mu)
- IGKC (immunoglobulin kappa constant)
- IGKV1-5 (immunoglobulin kappa variable 1-5)
- IGKV4-1 (immunoglobulin kappa variable 4-1)
- IGL (immunoglobulin lambda locus)
- IGLL3P (immunoglobulin lambda like polypeptide 3, pseudogene)
- JCHAIN (joining chain of multimeric IgA and IgM)
- KCNMA1 (potassium calcium-activated channel subfamily M alpha 1)
- KRT13 (keratin 13)
- KRT6A (keratin 6A)
- MALL (mal, T cell differentiation protein like)
- MICAL2 (microtubule associated monooxygenase, calponin and LIM domain containing 2)
- MPO (myeloperoxidase)
- MT1E (metallothionein 1E)
- MT1F (metallothionein 1F)
- NAT1 (N-acetyltransferase 1)
- NTS (neurotensin)
- PALMD (palmdelphin)
- PCK2 (phosphoenolpyruvate carboxykinase 2, mitochondrial)
- PDGFA (platelet derived growth factor subunit A)
- PLAU (plasminogen activator, urokinase)
- PRKCH (protein kinase C eta)
- RARRES1 (retinoic acid receptor responder 1)
- REG1A (regenerating family member 1 alpha)
- REG3A (regenerating family member 3 alpha)
- S100A2 (S100 calcium binding protein A2)
- SCEL (sciellin)
- SERPINA1 (serpin family A member 1)
- SERPINI1 (serpin family I member 1)
- SGCB (sarcoglycan beta)
- SLC30A1 (solute carrier family 30 member 1)
- SLC47A1 (solute carrier family 47 member 1)
- SORL1 (sortilin related receptor 1)
- SPRR1A (small proline rich protein 1A)
- SPRR3 (small proline rich protein 3)
- TACSTD2 (tumor associated calcium signal transducer 2)
- TMEM47 (transmembrane protein 47)
- TNNC1 (troponin C1, slow skeletal and cardiac type)
- TPM2 (tropomyosin 2)
- TRD (T cell receptor delta locus)
- TRDV3 (T cell receptor delta variable 3)
- TRPS1 (transcriptional repressor GATA binding 1)
- UGT2B17 (UDP glucuronosyltransferase family 2 member B17)
- UPK1B (uroplakin 1B)
- XIST (X inactive specific transcript)
- ZNF331 (zinc finger protein 331)

Decreased expression (42):
DPYSL2, ANXA4, ENO1, EMP3, CHAC1, PWP1, SCAND1, SINHCAF, SOX11, CPNE1, TRIB3, CANT1, EGFR, SCGB1D2, RND3, KDM5D, HOXB7, ARNT2, PHB1, ACSL3, GSDMB, PHLDA2, NETO2, DUSP6, DDX3Y,
SPRED2, PSIP1, HSPA1A, CCNB1IP1, RPS4Y1, ASRGL1, SNX10, LY6E, TMSB15A, SKIC8, RNH1, AZGP1, SPR, EIF1AY, ATF5, MGLL, RECQL
